# TET1

Organism: Homo sapiens
Source: Harmonizome dataset LINCS L1000 CMAP CRISPR Knockout Consensus Signatures
Set type: gene perturbation
Association: gene-gene associations by differential expression of gene A following perturbation of gene B
Measurement: gene expression by L1000 assay

tet methylcytosine dioxygenase 1.  (NCBI Entrez Gene Database, 80312)

Increased expression (250):
S100P, USP7, RGCC, SYNGR3, FTH1, DHRS2, AMIGO2, XIC, CYP4B1, TGFBR2, AGR2, G0S2, NEAT1, GAPDH, PSAP, PEG3, CCL20, MRPS16, VWF, BEX1, GZMA, PEG10, CDH3, AZGP1, HOPX,
ALDH1A1, HSPA1A, S100A8, HMOX1, LEF1, TM9SF3, PLBD1, DKK1, PTGER3, CDS1, BTG1, JMJD6, CTNND1, PTK2, AMOTL2, ATF3, EFNB2, GZMB, SLC38A1, NKG7, BCAS1, CXCL9, FABP4, AREG, NEU1,
TNFAIP3, NRIP3, CDH1, IRS1, CCN2, GABRP, KLF5, EPCAM, STC2, CPM, TBC1D8, GZMK, GNLY, CLEC11A, DSP, DLK1, TSPAN13, MAP1LC3B, TBC1D9, SNHG32, SCGB2A1, ANO1, SLC7A11, RSL1D1, COL15A1,
RAB11FIP1, TFAP2C, UQCRH, FCN1, EGR2, RGS16, MMP9, LRRC1, MYO6, MIR22HG, BCAT1, CCL19, CTSH, CAV2, H2BC12, WASL, CXCL8, LITAF, SCARB2, RASGRP1, OPN3, EGR1, GEM, JMJD1C, HSPA4L,
DOCK9, WSB1, GAB2, PPP1R15A, MLPH, ANXA4, NBPF10, ESR1, SERPINB8, GASK1B, HLA-DQA1, TUFT1, CLDN4, CCNA2, IFRD1, ZNF432, EPAS1, CXCL10, SLC2A3, BRD2, SPARCL1, TIMM13, SIK1, MYOF, IRS2,
TMC5, OLR1, ETNK1, SCGB2A2, S100A12, S100A9, CD55, BIRC3, CEBPB, COL4A2, EXPH5, SAMD4A, ZMAT3, GDF15, PRF1, ABCG1, CHIC2, CLEC2D, FXYD3, FGFR1, YAP1, GADD45A, HSPB8, CPD, IL18,
H2BC5, BASP1, TOX3, ADGRG2, IER5, MED13L, NEFH, KDM6A, ETS2, ACSL1, HPGD, ANXA3, CHMP2A, MAGOH, BTG2, GATA6, C3AR1, XCL1, ELF1, EFNA1, TXNIP, NAMPT, PTP4A3, TSPAN8, S100A10,
EMP2, SNAPC1, ZKSCAN1, PDZD2, MVP, EPS8, SCEL, SEPHS2, TRPS1, GBP2, SERINC5, CASP8, EIF1AX, INSL3, CDH5, PMAIP1, ZNF83, PERP, FOXA2, EGFL6, ZNF91, ELOB, IRF1, MDK, ID3,
CCL4, SOX4, LCK, LBH, ELOVL4, LYRM4, SPRY1, BLNK, PLLP, TMPRSS4, JUP, FGF13, H2AJ, CD22, ORM1, STXBP6, NT5E, POU2AF1, MYC, SCP2, UXT, FCER1A, CD8A, RAPGEF2, KIF5B,
TSC22D1, CD58, PBX1, MAGEA12, PXDC1, POLR2J, PLS3, CREBBP, CDH11, GRAMD2B, PPL, LGALS13, PHACTR2, INPP4B, BIK, FILIP1L, ZNF468, S100A14, PAX5, PRKCZ, PCSK6, PIEZO2, APOD, ZDHHC11, CLGN

Decreased expression (249):
ZDHHC6, CXCL14, CHEK2, IGFBP5, EPHB2, GLOD4, KDM5D, CCNB1, IKZF1, CSGALNACT1, EIF1AY, RPS4Y1, SNX11, PMP22, JCHAIN, MT1G, UGT2B28, CASP2, TNC, SERPINE2, IGFBP6, MN1, CNOT4, MBD1, PLA2G2A,
PRUNE2, NUSAP1, MT1E, KIF20A, GLYAT, TADA2A, PLTP, MT1H, SPOCK1, CPS1, UCHL1, NUP85, SIRT3, CYFIP2, KCNJ16, DUOX2, LMO3, FABP1, REG3A, SNCA, OLFM4, ASS1, CSE1L, FOXM1, PPP3CA,
AKR7A3, HNRNPL, OLFM1, FXYD1, HLTF, AKAP7, DCXR, REG1A, MTARC1, GATM, DNMT3A, PRKACB, QDPR, IFITM1, LXN, PCP4, NTRK2, SLC6A8, XRCC6, PRDX3, PCOLCE, JPT1, CCNF, SLC37A4, IL17RB,
LAGE3, PRDX2, SLC17A3, FST, CELP, BIRC5, MT1F, DEFA6, PPP1R1A, ZBTB18, IFI6, CBR3, S100A2, NEBL, INSM1, IFITM2, CAVIN3, PRIM1, HGF, ADAMTS1, FEZ1, CXCL12, BHMT, BNIP3, ICMT,
GNAS, TUBA1A, HMMR, MT1HL1, FHL1, VWA5A, TRMT5, CLIC4, FGFR3, RANBP1, NTS, CD209, PCOLCE2, DNASE1L3, GOLM1, CDO1, SCN3A, CEACAM5, ANKS1B, PRKCA, CBR4, RNASEH2A, SHMT1, BLM, FKBP5,
PFKP, RALB, PTPRD, CBX1, CPB1, EPHX2, TMEM158, CTNNB1, GARS1, AGT, KRT6B, PRODH, HERC5, MST1, PRKD3, DLGAP5, ACAT1, WFDC1, RIDA, NSF, KPNA2, UMOD, KRT6A, MXI1, XPNPEP2,
TACC3, REG1B, NOX1, BBOX1, HPD, ALDH4A1, KIF15, CARMIL1, KCNQ2, ATP1A2, SNRNP40, ENO1, L1CAM, PIP4K2B, IL16, NQO2, CHKB, LMNB2, AGTR1, TGM2, JADE2, BUB3, MAOA, SLC25A28, RUVBL1,
DACH1, TGFBI, CENPF, PTPRO, MT3, AURKA, GSTM3, SLC2A4RG, UBE2C, MAB21L2, RGS12, ACAT2, CLCA1, KRT17, CBX3, ABHD10, EXOSC4, PRKDC, DRG1, PSRC1, SPAG5, CBY1, CDH6, CRYM, KIF1B,
MCCC2, VCAN, PIMREG, SSR3, NIT2, BCS1L, DDX3Y, PGAM1, LY6E, DPYD, LRRN3, MAP7, MT1X, PCK1, ZDHHC4, TMEM45A, DHCR24, FUT8, TNFSF13, PLK1, CTSG, CDC25B, ASF1B, LSP1, PSMD6,
ECHS1, APOC2, LYL1, APOM, LRP3, ELN, CREB3L2, NUDT11, DEFA5, CD74, AMACR, PCYOX1L, FSTL1, DNAJC8, CRABP1, ADI1, FAR2, CYP2A6, AKAP12, TRIP13, BRCA1, TEX261, NCAPH, SLC22A8

Link: https://ncbi.nlm.nih.gov/gene/80312
